# Carmustine-16 mg/kg in Corn Oil-Rat-Spleen-3d

Organism: Rattus norvegicus
Source: Enrichr library DrugMatrix
Set type: genes differentially expressed in rat or human cells and tissues after a compound
Resource: https://ntp.niehs.nih.gov/drugmatrix/

Up-regulated or higher (296):
Rtl8a, Acaa2, Rps20, Rcor1, C2, Zfp36l2, C1qa, Plcg1, Hmga2, Sh3bgrl3, Inhbe, Rpl39, Rps5, Prr13, Rps11, Col6a3, Popdc2, Wdr1, Rbbp7, Stk38, Sult1a1, Enc1, Ibsp, Lsm5, Cdv3l1,
Sp110, Apoe, Lrp1, Zfp219, Tln1, Ankrd13c, Atp5f1c, Hopx, Nme2, Ppp3r1, Mxd4, Cd53, Nptxr, Rfc1, Akt1, Marcks, Timp2, Tcf7, Atp5f1a, Hrg, Scn4a, Ccl6, LOC120101643, Rpl29, Sumo3,
Cox7a2l, Gpnmb, Bcap31, Pld4, Fgl2, Sycn, Cfl1, Lcp1, Fam120a, Diaph1, Ctla2a, Notch2, Rrp1, Tpm2, Churc1, Irf7, Lgals3, Il16, Hexa, Mgp, Rpl21, Ptpn11, Serping1, Ifngr1, Capg,
Clec4a3, Bzw2, Ap2m1, Snrnp200, Arhgdib, Cic, Dync1i2, Rere, Sert1, Adgre5, Selenoh, Jchain, Rnasek, Arrb2, Rnaset2, Ran, Gngt2, Septin9, Aldh3a2, Pgk1, Tcf4, Ptpn6, Clps, Rilpl2, Cpa1,
Clu, Il18, Rps6, Tagln, Banf1, Lamp1, Atp2b1, Snrpel1, Wbp1l, Vcam1, Wdr83os, Msln, Laptm5, Eef1b2, Rsrc2, Mif, Adprs, Cxcl11, Rbis, Fbl, Ppp2cb, Blk, Msl2, Rpl12, Rps3a,
Gp2, Nufip1, Zdhhc20, Ptpn18, Pts, Rps17, Med20, Dalrd3, Vps72, Gnb1, Shisa5, Cdh1, Tgoln2, Npc2, Hnrnpm, Washc3, Rpl35a, Adsl, Dyrk2, Use1, Fcmr, Vegfa, Rbp1, Uhrf2, Lsm14a,
Mrpl43, Abi3bp, Eef2, Gstt3, Ptprj, Ece1, Pik3cd, Glul, Hnrnpk, Puf60, Prelid1, Txnip, Nlgn2, Pecr, Psme2, Pon2, Snn, Gpsm3, Glod5, Xdh, Nsun2, Fmnl3, Nop53, Mrfap1, Hmgn1,
Jak3, Cxcl9, Zfp36l1, Myo9b, Pitpnb, Slc40a1, Etnk1, Ptcd3, Slc39a10, Cd74, Septin4, Fabp4, Tagln2, Dab2ip, Plbd2, Ctsh, Pnpla2, Galnt2, Lyz2, Rarres2, Mtmr10, Cdk19, Eif3h, Adamtsl2, Fermt3,
Arf4, Cotl1, Os9, Npy, Gsta3, Grn, RT1-DMb, Rpl32, Rnps1, Capn15, Lrg1, Wsb2, Trex1, Rapgef5, Psmb4, Pla2g1b, Ubl3, Irf2bpl, Ehd2, Pabir1, Ybx1, Bri3, Eef1g, Dusp3, Arl8b,
Pacc1, Cblb, Ltap1, Chst10, Rbm3, Amfr, C1qc, Rnase4, Cp, Snx5, Lamtor2, Glb1, Ccnt2, ELA2, Fth1, Atg12, Ppp1ca, Vim, Tgm2, Park7, Kank1, Ndufb8, Src, Rpl6, Tsc22d4,
C1qb, Uqcrh, Mfge8, Sparc, Wipf1, Mgmt, Stk10, Tns1, Aif1, Atp13a1, Gmfg, Txn1, Baz1b, Amy2-ps2, Clic2, Adora3, Zfx, Slco2b1, Slpi, Smad5, Rnasel, Hmgb1, Rps8, Nomo1, Mmp2,
Cnp, Vil1, Cela1, Atp5mc1, LOC100910973, Dnase1l3, Lcp2, Fkbp5, Akr1a1, Clta, Akap17a, Smap2, Tmem176a, Tacr1, Cib1, Son, Nob1, Stat3, Man1c1, Vdac3, Rassf5

Down-regulated or lower (304):
Abcb10, Abtb1, Actl6a, Adra1b, Akr1b1, Alad, Alas2, Alox15, Anp32e, Apeh, Arf5, Arl4a, Asic3, Asns, Atad2, Atosb, Atp1b3, Atp5mc2, Atp5mc3, Atp5pb, Atp6v1c1, Azi2, Babam2, Bcas2, Bcl2l13,
Bnip3l, Bola3, Bpgm, C18h18orf32, Ca2, Calm2, Canx, Ccl5, Ccna2, Ccni, Cd36, Cd37, Cd48, Cd63, Cdc25b, Cdc42, Cdca8, Cdk1, Cdkn2c, Cdr2, Ciapin1, Ckap5, Cks2, Clns1a, Cmpk1,
Cmpk2, Cnot8, Cnppd1, Comt, Cops9, Cpeb4, Cpt1a, Crlf3, Ctbp1, Ctss, Cyb5a, Cycs, Dapk1, Dctpp1, Ddx39a, Dek, Dhrs11, Dlgap5, Dohh, Dusp7, Dut, Dynll1, Eef1e1, Eif4e2, Eln,
Emb, Fam111a, Fam117a, Fam174a, Farsb, Fbxo7, Fech, Flna, Fn3k, Fnbp4, Furin, G0s2, Gadd45a, Gata1, Gclm, Gda, Ggh, Ghdc, Gins1, Golga7, Gsta2, Gtf2b, Gtpbp2, Gypc, Hacd2,
Haus4, Hbs1l, Hemgn, Hipk1, Hk1, Hmbs, Hmgb2, Hnrnpf, Hprt1, Hspa8, Idh3g, Ifit1, Ifrd2, Incenp, Isca1, Kansl1l, Kansl2, Kat2b, Katnbl1, Kcna2, Kcnn4, Kel, Kgd4, Khk, Kifc1,
Pnp, Kmt5a, Kmt5c, Lage3, Lat, Lbr, Ldha, Lig1, LOC100912041, LOC120102456, Macroh2a1, Maf1, Mcm4, Mdc1, Minpp1, Mki67, Mkrn1, Mmp14, Mob2, Mpc1, Mpp1, Mpst, Mrpl17, Mrpl53, Mrps5,
Mrps7, Mybl2, Myo1g, Nap1l4, Ndel1, Ndufs7, Nedd4l, Nedd8, Nek7, Nfe2, Npm1, Nudt21, Nup210, Nup35, Nxt1, Odc1, P4hb, Parl, Pcna, Pdcd6ip, Pdia3, Pdia4, Pfdn5, Phospho1, Plac8,
Pld2, Plrg1, Pmp22, Pnrc1, Pnrc2, Pola2, Pole4, Polr2g, Pop7, Ppp1cb, Ppp1cc, Ppp1r9b, Prc1, Prdx1, Prdx2, Prdx4, Prf1, Prg2, Prkag1, Prph, Prps1, Psma1, Psma6, Psmb7, Psmc1,
Psmc2, Psmc5, Psmd11, Psmd5, Psmd6, Psme1, Ptpro, Rab11b, Racgap1, Rack1, Raly, Rb1, Rec114, Resf1, Rfc3, RGD1561181, RGD1564906, RGD1565157, Rgs19, Rheb, Rhoa, Rhog, Rmnd5a, Rnf10, Rnf19a,
Rnf5, Rnh1, Rpl10a, Rps10, Rps6kb1, Rraga, Rrm1, Rrp7a, Rsad2, RT1-Da, S100a4, S100a9, Sdf2l1, Sec11a, Sec22b, Selenof, Selenop, Serp1, Sft2d1, Shmt2, Skap2, Slc16a1, Slc25a20, Slc25a3, Slc3a2,
Slc7a7, Smim14, Smox, Snx3, Sod1, Sp140, Spc25, Srd5a3, Srgn, Srsf5, Stmp1, Stradb, Sub1, Swi5, Tdp1, Tfrc, Tgfbr1, Timm23, Tjp1, Tmcc2, Tmem14c, Tmem256, Tmem50a, Tmem97, Top1,
Tpm4, Tpt1, Traf3ip3, Trak2, Trir, Tspan8, Tuba1b, Tubb4b, Tubb5, Tyms, Ube2b, Ubqln1, Ubqln4, Ucp2, Unc119, Uqcrc2, Urah, Urod, Uso1, Usp38, Vps29, Vps51, Wbp2, Wdr45, Xpo7,
Ybx3, Yipf5, Ypel3, Ypel4
